CHIT1
Homo sapiens, Harmonizome dataset LINCS L1000 CMAP CRISPR Knockout Consensus Signatures

Link: https://ncbi.nlm.nih.gov/gene/1118
Set type: gene perturbation
Association: gene-gene associations by differential expression of gene A following perturbation of gene B
Measurement: gene expression by L1000 assay

Increased expression (248):
ADI1, RB1, MAGEA3, SLC39A4, LGALS1, RPS4Y1, WNT5A, ID1, TGFBI, FASN, COG2, CENPB, EPHX1, SLC25A15, PRKCA, CD320, PDGFRA, ANPEP, DPYD, CYBA, IGFBP2, JCHAIN, CYP3A4, GAS6, PENK,
TMEM158, MAGEA12, PLAT, RTN2, CHST15, MAPKAPK5, NPY, PTP4A2, CPNE1, RAD21, CPS1, TSPAN7, SLC26A2, GUSBP3, EMP3, AHSG, SLC1A1, ATP8B1, C4BPA, YTHDF1, METRN, SYNM, CDCA4, KIF20A, DHCR24,
CHP1, ATP2B1, HMGCS1, CHN2, CD302, GGH, PRR7, DVL1, ZIC1, MS4A4A, TSPO, LAMA5, C9, IGFBP1, ERGIC3, PLK1, FABP1, MLPH, RHOBTB3, COL6A1, GTSE1, SRC, LAGE3, RCBTB2, CYC1,
CHPT1, CCP110, ATP8A1, NELFB, ZFHX4, ADGRA3, TRIM28, TNFAIP2, MCM5, FGFR3, DYNLL1, PUF60, POPDC3, HSD17B11, KLK11, TSPAN4, CYP2C9, WDTC1, UGT2B15, SORBS3, CD163, PTPRD, SFXN3, RXRA, SCD,
ACSL5, GANAB, POLE2, IMPDH2, CES1, SLC25A37, ANXA6, TIMP1, EFNB2, MPRIP, RPN2, PSMD10, TYRP1, POLR2L, EXT1, FCGBP, POR, LTBP2, NFE2L2, TCTA, SCAND1, MSLN, NCOR2, NCAPD3, UGT2B17,
LRP4, ENDOG, SLCO2B1, PPP1R14B, PSD3, GABRE, PDGFC, C1orf115, MBOAT2, ATP5F1D, PRSS21, PRKCSH, ALCAM, PRMT1, ALDOA, DVL3, SKP2, AQP4, DHFR, DDX11, FTH1, PRR16, SH2B2, BGN, EHBP1L1,
NID1, COPS7A, NPDC1, VSIG4, COL6A2, SGK1, AMIGO2, AHR, CYFIP1, SRM, TBC1D9B, EIF3D, MTRR, SMAD6, CLIC3, ZNF512B, TECR, ARPP19, MXRA7, CADM1, NDRG3, CNPY3, ADH5, FST, PLEC,
FKBP10, GNAS, NACC2, TAGLN2, UBE2G2, ALDH3B1, WIF1, MYL1, GLB1L2, SCRIB, LUC7L3, ZW10, CYP3A7, PRPF6, DAG1, DCXR, PTMS, FADS1, CRIP2, UGT2B4, GCAT, RUVBL2, UQCRC1, KAZN, TRIM29,
MAZ, PPP1CB, SLCO1B3, PFKL, ADAMTS1, OIP5, RELN, COASY, NINJ2, QPRT, HSPBP1, TGFB1I1, C1QB, DALRD3, POLR2E, NOTCH2NLA, NAGA, OBSL1, DEFA5, CFP, AMPD1, TCF7, ADISSP, LRIG1, MYL11,
C8orf33, APOC3, ZCCHC24, NECAB3, SLC2A4RG, ENG, PRR11, TNNT1, SERF2, ENO3, GCLM, CPVL, AGR2, SPRY2, COLEC11, F3, WNT5B, CPSF1, CAPNS1, GSTP1, TEX261, CLCA1, CALR

Decreased expression (250):
NFKBIE, SNAP25, TLCD3A, GCH1, AKAP12, FABP4, IFI27, MGP, ASPN, TACSTD2, CXCL11, TNFAIP8, LTB, SFRP4, TUBB2A, ISG20, IL1RN, PTGER3, RNF128, HOPX, CSTA, BIRC3, ADH1B, TRIM22, CHGB,
MMP9, AIM2, CXCL10, BTG2, RSAD2, ITGA6, CCL19, GALNT12, UCHL1, ZNF267, SLC38A1, PRKACB, EPCAM, IKZF1, CITED2, CXCL13, CEACAM1, IGF2BP3, TNFSF4, F2RL1, IFI44L, BAMBI, NFE2L3, HILPDA, CCR7,
CD200, PDZK1IP1, STK10, CDH1, ADIPOQ, ADM, CCL5, MATN2, CHRDL1, C3orf52, STK17A, MS4A1, SERPINB9, ARG2, ANK2, RASGRP1, ZFPM2, NRN1, PPP1R1A, IFIH1, EMCN, LXN, IFI16, VSNL1, EGFL6,
NEFM, RIGI, CRYBG1, AZGP1, OSBPL10, CXCL14, PAX5, RAB11FIP1, FBXW7, IFIT1, YPEL5, HCP5, FILIP1L, CD27, MARCHF3, XIC, ATP6V1D, HK2, ZNF165, GAL, GTPBP8, MTCL1, MMP7, RAB8B, JARID2,
ITIH5, PHLDA1, ACKR3, NOX4, OCRL, DNAJB4, PMAIP1, PFKFB3, RETREG1, SNRK, PLCL2, PFKP, AMPH, IFIT2, HOXB7, G0S2, GYPC, MYO6, AMDHD2, ECHDC3, ITPR1, BLNK, IRF8, TRIM38, ARHGEF3,
PLOD2, LRRFIP1, FYB1, FCMR, SELENOP, GPR18, PLN, FGD6, CCL20, TENT5A, SFRP1, EIF2AK3, IL16, NAGK, IFIT3, CTSK, TCEAL2, CD40, PTGER4, GDI2, PCSK1, PROCR, PPP1R16B, GZMK, ZNF195,
GZMA, PLIN2, GPNMB, ATF3, IL32, RIT1, MB, CST1, MEN1, IRF1, SLC4A1, RRAGC, CLEC2B, STMN2, ADIRF, H2AC6, ASNS, TGFBR2, UBE2L6, OGN, ACSL1, SEC62, TGFBR3, SULT1C2, MX1,
SNX10, CDKN1A, PGAM1, LRRC17, KCNJ16, NAP1L3, CST7, ABHD4, UGP2, SH3GL2, ARHGAP25, CYFIP2, CHIT1, TAP1, SERPINI1, RAB29, CRYAB, CYP4B1, DHDDS, TNFSF10, OPTN, SGCG, UPP1, MFAP5, TMEM135,
NAP1L2, CEP15, NPTN, MNDA, SLC2A1, FGF13, ARL6IP5, CREM, KRT19, EPB41L3, SAMD9, NKG7, RAB25, BCL2A1, TNFAIP6, MAN2A1, STX4, YES1, IDO1, SRPX2, CLDN7, ACKR1, CD2AP, CHIC2, RIPK2,
FMO1, ARID4B, HSPB8, RARRES2, COL11A1, GCNT3, TMEM140, PTGIS, LBH, TSPYL5, POLR2D, PHACTR2, CEACAM6, CD52, FOXO1, STOM, OPN3, BACH2, NMT2, ELAVL4, CDK14, RAP1B, HOXB6, HBD, IL1A
